# BRD-K01121114_AT-MLPCN CSC-006_SKM1_6.0_h_10.0_um

Organism: Homo sapiens
Source: Harmonizome dataset LINCS L1000 CMAP Signatures of Differentially Expressed Genes for Small Molecules
Set type: small molecule perturbation
Association: gene-small molecule associations by differential expression of gene following small molecule perturbation
Measurement: gene expression by L1000 assay

Increased expression (96):
- 1060P11.3
- AARS1 (alanyl-tRNA synthetase 1)
- AKR1C2 (aldo-keto reductase family 1 member C2)
- ANXA3 (annexin A3)
- AQP1 (aquaporin 1 (Colton blood group))
- AREG (amphiregulin)
- ARHGAP29 (Rho GTPase activating protein 29)
- ASNS (asparagine synthetase (glutamine-hydrolyzing))
- ASS1 (argininosuccinate synthase 1)
- AUTS2 (activator of transcription and developmental regulator AUTS2)
- BTG1 (BTG anti-proliferation factor 1)
- CAMK2N1 (calcium/calmodulin dependent protein kinase II inhibitor 1)
- CBS (cystathionine beta-synthase)
- CD24 (CD24 molecule)
- CELF2 (CUGBP Elav-like family member 2)
- CHI3L1 (chitinase 3 like 1)
- CLIC4 (CLIC family member 4)
- CP (ceruloplasmin)
- CPA3 (carboxypeptidase A3)
- CXCR4 (C-X-C motif chemokine receptor 4)
- DDAH1 (dimethylarginine dimethylaminohydrolase 1)
- DDIT4 (DNA damage inducible transcript 4)
- DOCK4 (dedicator of cytokinesis 4)
- EPAS1 (endothelial PAS domain protein 1)
- EREG (epiregulin)
- ETS2 (ETS proto-oncogene 2, transcription factor)
- EZR (ezrin)
- FUT1 (fucosyltransferase 1 (H blood group))
- GADD45A (growth arrest and DNA damage inducible alpha)
- GARS1 (glycyl-tRNA synthetase 1)
- GDF15 (growth differentiation factor 15)
- GJA1 (gap junction protein alpha 1)
- H2AC6 (H2A clustered histone 6)
- H2BC5 (H2B clustered histone 5)
- HIPK1 (homeodomain interacting protein kinase 1)
- HSPA13 (heat shock protein family A (Hsp70) member 13)
- IDO1 (indoleamine 2,3-dioxygenase 1)
- IFITM1 (interferon induced transmembrane protein 1)
- IFRD1 (interferon related developmental regulator 1)
- KRT23 (keratin 23)
- LITAF (lipopolysaccharide induced TNF factor)
- LMO3 (LIM domain only 3)
- MAN1A1 (mannosidase alpha class 1A member 1)
- MAP7 (microtubule associated protein 7)
- MOCOS (molybdenum cofactor sulfurase)
- MPZL2 (myelin protein zero like 2)
- MYO1D (myosin ID)
- NEBL (nebulette)
- NNMT (nicotinamide N-methyltransferase)
- NPTX2 (neuronal pentraxin 2)
- NRCAM (neuronal cell adhesion molecule)
- NUPR1 (nuclear protein 1, transcriptional regulator)
- PAPSS2 (3'-phosphoadenosine 5'-phosphosulfate synthase 2)
- PCK2 (phosphoenolpyruvate carboxykinase 2, mitochondrial)
- PHACTR2 (phosphatase and actin regulator 2)
- PHGDH (phosphoglycerate dehydrogenase)
- PHLDA1 (pleckstrin homology like domain family A member 1)
- PLPP3 (phospholipid phosphatase 3)
- PPP1R3C (protein phosphatase 1 regulatory subunit 3C)
- PSAT1 (phosphoserine aminotransferase 1)
- PTN (pleiotrophin)
- PTPN13 (protein tyrosine phosphatase non-receptor type 13)
- RGCC (regulator of cell cycle)
- RNASE1 (ribonuclease A family member 1, pancreatic)
- RND3 (Rho family GTPase 3)
- RPS6KA2 (ribosomal protein S6 kinase A2)
- RYBP (RING1 and YY1 binding protein)
- S100P (S100 calcium binding protein P)
- SARS1 (seryl-tRNA synthetase 1)
- SASH1 (SAM and SH3 domain containing 1)
- SDC2 (syndecan 2)
- SERPINF1 (serpin family F member 1)
- SHMT2 (serine hydroxymethyltransferase 2)
- SLC38A1 (solute carrier family 38 member 1)
- SLC38A2 (solute carrier family 38 member 2)
- SLC39A8 (solute carrier family 39 member 8)
- SLC7A11 (solute carrier family 7 member 11)
- SNX7 (sorting nexin 7)
- SPON1 (spondin 1)
- STC2 (stanniocalcin 2)
- TARS1 (threonyl-tRNA synthetase 1)
- TES (testin LIM domain protein)
- TFAP2A (transcription factor AP-2 alpha)
- THBS1 (thrombospondin 1)
- TIMM9 (translocase of inner mitochondrial membrane 9)
- TMEM47 (transmembrane protein 47)
- TNC (tenascin C)
- TPD52L1 (TPD52 like 1)
- TRIB3 (tribbles pseudokinase 3)
- TSC22D3 (TSC22 domain family member 3)
- VEGFA (vascular endothelial growth factor A)
- VPS28 (VPS28 subunit of ESCRT-I)
- WARS1 (tryptophanyl-tRNA synthetase 1)
- WSB1 (WD repeat and SOCS box containing 1)
- YARS1 (tyrosyl-tRNA synthetase 1)
- ZHX2 (zinc fingers and homeoboxes 2)

Decreased expression (50):
- CDH2 (cadherin 2)
- CEBPA (CCAAT enhancer binding protein alpha)
- COL6A1 (collagen type VI alpha 1 chain)
- CSF2RB (colony stimulating factor 2 receptor subunit beta)
- CTSA (cathepsin A)
- EGR3 (early growth response 3)
- FASTKD5 (FASTK mitochondrial RNA regulator 5)
- GNAS (GNAS complex locus)
- GSTP1 (glutathione S-transferase pi 1)
- HSPA1A (heat shock protein family A (Hsp70) member 1A)
- IARS2 (isoleucyl-tRNA synthetase 2, mitochondrial)
- IFI30 (IFI30 lysosomal thiol reductase)
- JMJD6 (jumonji domain containing 6, arginine demethylase and lysine hydroxylase)
- JPT2 (Jupiter microtubule associated homolog 2)
- KCTD12 (potassium channel tetramerization domain containing 12)
- KIF5C (kinesin family member 5C)
- LAPTM4B (lysosomal protein transmembrane 4 beta)
- LAT2 (linker for activation of T cells family member 2)
- LGR5 (leucine rich repeat containing G protein-coupled receptor 5)
- MAFB (MAF bZIP transcription factor B)
- MAGEA1 (MAGE family member A1)
- MAGEA12 (MAGE family member A12)
- MAGEA3 (MAGE family member A3)
- MAGEA5P (MAGE family member A5, pseudogene)
- MAGEA6 (MAGE family member A6)
- MAMLD1 (mastermind like domain containing 1)
- MXRA7 (matrix remodeling associated 7)
- MYC (MYC proto-oncogene, bHLH transcription factor)
- NSDHL (NAD(P) dependent 3-beta-hydroxysteroid dehydrogenase NSDHL)
- NSG1 (neuronal vesicle trafficking associated 1)
- OAT (ornithine aminotransferase)
- ODAM (odontogenic, ameloblast associated)
- PCOLCE2 (procollagen C-endopeptidase enhancer 2)
- PNP (purine nucleoside phosphorylase)
- PRDX1 (peroxiredoxin 1)
- RASA4 (RAS p21 protein activator 4)
- RRS1 (regulator of ribosome synthesis 1)
- S100A10 (S100 calcium binding protein A10)
- SCPEP1 (serine carboxypeptidase 1)
- SELL (selectin L)
- SFRP1 (secreted frizzled related protein 1)
- SLC16A1 (solute carrier family 16 member 1)
- SORD (sorbitol dehydrogenase)
- STXBP2 (syntaxin binding protein 2)
- TLR4 (toll like receptor 4)
- TMEM255A (transmembrane protein 255A)
- TNS1 (tensin 1)
- TSPAN8 (tetraspanin 8)
- UCHL1 (ubiquitin C-terminal hydrolase L1)
- VCAN (versican)
